Silenced gene: EIF2B2
Species: Homo sapiens
Database: CM4AI KOLF21J CRISPRi Gene Perturbation Atlas, Harmonizome

Up-regulated genes (268):
CXCL16, SSTR3, ZNF233, PDE9A, SNPH, ZNF630, DHFR2, EPHX4, PIRT, PSD2, ALKBH3, MAP6, RELN, IQCC, CCDC17, BEND5, MAMLD1, SLCO2A1, ABCB7, PNLIPRP1, LIF, OVOL1, CFAP44, SAPCD1, ZNF597,
PDYN, BHLHE40, HSD17B3, CHI3L2, PRR19, NPB, SLC2A9, MLH1, CAPN11, SLC5A5, MYO3B, GBF1, MSX2, HAUS4, GNG5B, PCDHB9, ZNF214, HGF, NPFFR1, LCN15, SLC22A14, ITGAM, PPP5C, PTCH2, LHFPL3,
AGER, GABRA4, MAF, TFF3, ZXDB, CRHR2, KLHDC8A, MAP3K6, KCNK15, ZNF311, MAT1A, LRRD1, RGPD8, AMY2B, SCUBE1, IGSF23, IRF7, MYO16, ARMCX5-GPRASP2, OR2A25, TULP2, BCL2L2, NODAL, RND1, DACT3,
PSPN, ANKRD16, PATL2, UGT2A1, TRPV5, ATOH7, PLEKHG7, IRF4, SERF1B, NAP1L5, AP4M1, SNX31, TLCD2, ABCA9, HIGD1C, CDKL5, GHRHR, ATP12A, ADRB2, SOWAHD, ABCA2, KRABD3, SHOX2, ALX4, SCIN,
SPAG17, RTP1, AGAP5, SRL, STPG4, CRTAC1, MYL11, HS3ST4, SH3D19, ARID3C, FBP1, KLK3, IZUMO1, HSPB2, PHETA1, PHYHIP, BNC1, TREX2, BRICD5, NRBP2, CA1, SEC14L4, DYNAP, TECTA, CIITA,
SFXN3, MYO15A, AKR1D1, THAP10, KLRF1, EPHA5, HSD17B6, MBLAC2, CARD18, TNFSF13B, CLIC2, FAM193A, NGF, TMEM235, OSMR, TMPRSS12, NOD2, JTB, GNAT2, GABRG2, MMP3, SMIM36, OPRL1, UNC5A, CERS1,
EYA4, FYB2, NAPSA, CPHXL, CCN5, ZNRF3, CYP2C19, CLIP2, ARAP1, LYST, TTPAL, CCDC83, TNFRSF6B, SIRT2, SCN1B, CBLN3, TGM1, ZNF784, LRRC36, EEF1AKMT3, ZFP92, MITF, PIWIL2, SERPINE1, ATG13,
RAI2, ZNF582, COLEC11, TMEM221, STK31, SLC10A7, GLRA1, PANO1, C22orf15, SSTR1, CLPSL1, SLC60A1, SELE, DUS3L, INPP4B, CYSRT1, FBXW9, RAB7B, CD8A, SLC5A11, VEZF1, CLIC4, MED1, SLC16A8, NOTCH2NLB,
ABITRAM, NUTM2G, MPZ, VPS37D, GLB1L, DOC2B, FOXP3, OR56A1, ACKR1, CRTC2, ATP2B3, C9orf43, ZNF396, MAP1LC3C, SGIP1, FRMPD2, DUSP18, XAGE3, ANXA4, BGN, PTGER3, GRM2, SLC2A2, PROCA1, IQCJ,
SRGAP3, NPIPA6, ASIP, SEL1L2, HFE, TMEM79, DNAI2, SMTNL1, CTSF, SHE, SLC16A11, SPDYE2B, SCUBE2, ARHGEF15, LHX1, PCDHGB7, H4C6, ABCD4, TIGD5, ABCC2, BCAS1, CYP2A6, ALOX15, RLF, LIX1,
CPT1B, TRMT61A, ENPP6, CYP46A1, PFKFB1, PADI3, CYS1, PRRT1, LY6L, EPC1, ZNF410, CCDC85A, PABPC4L, GDPD3, MYO18B, CXCL1, OTX1, WSB2
